Gene set: Nateglinide-625 mg/kg in CMC-Rat-Kidney-1d
Species: Rattus norvegicus
Database: Enrichr library DrugMatrix
Set type: genes differentially expressed in rat or human cells and tissues after a compound
Resource: https://ntp.niehs.nih.gov/drugmatrix/

Up-regulated or higher (282):
Abcc1 Abcc4 Abtb2 Acadm Acp2 Acsm2 Add3 Adipor2 Adora3 Agpat1 Agrn Agxt2 Aif1 Akap4 Akr7a3 Alb Anapc5 Ankfy1 Apoc1 Apoe Araf Arid2 Arl8a Asxl1 Atp1b1
Atp2b1 Atp5f1a Atp5mc3 Atp6v0b Azi2 Baat Bach1 Banf1 Bcas2 Bckdk Brd2 Btf3 C18h18orf32 Calb1 Capn15 Ccng1 Cdc42 Cdkn1c Chd4 Chst10 Ciapin1 Cideb Cisd1 Clcn1 Cndp1
Cnpy3 Coa5 Col6a3 Cops9 Cpne3 Cpt1a Crb3 Creg1 Cryz Csde1 Ctdsp1 Cth Cuta Cxcl12 Cxxc5 Cyb5a Cyp2c6 Dapk1 Ddx6 Dpp7 Dusp2 Dusp7 Emc3 Ephx1 Ephx2
Eps8 Erp29 Espn Fads1 Fam120a Fat1 Fbln5 Fbxo9 Fbxw11 Fbxw5 Fhl1 Fhl2 Fmnl1 Fmo1 Foxa3 Furin G0s2 Galnt2 Gatm Gc Gclc Gda Gdf15 Ghdc Glb1
Gldc Glod5 Glul Gnb1 Gpha2 Gramd1b Grhpr Gsta2 Gstm1 Gsta3 Hacl1 Hadh Hand1 Hao2 Hcfc1r1 HIST1H4B Hk1 Hmga2 Hmgn1 Hmox1 Hpn Hrg Hrk Hsd17b1 Hspa5 Hspa8
Iah1 Id1 Id2 Id3 Igfbp3 Igsf11 Il2rb Inhbe Inmt Isg20l1 Kcna2 Khk Kiaa1191 Lage3 Lamtor1 Larp4b Ldhb Lgals3bp Maf Maf1 Mag Manf Marchf6 Mbd3 Me1
Med1 Mgat3 Mgll Mmp2 Mrpl10 Mrps18b Mrps25 Mrps5 Mtarc2 Nat8f3 Ncbp1 Ndufa3 Ndufaf8 Ndufb8 Ndufs2 Ndufs7 Nipsnap1 Nit1 Nlgn2 Nptxr Nr2f2 Ntmt1 Pabir1 Palm2akap2 Papss1
Pbld1 Pcbp4 Pck1 Pcsk7 Pecr Perp Pgap6 Phpt1 Pkd2 Plac8 Pld2 Plpp3 Popdc2 Ppp1ca Ppp4r3a Prdx1 Prph Prpsap2 Psma4 Psmd11 Psmd13 Psmd2 Psmd3 Pth2r Ptpa
Pts Pxmp4 Rai14 Rarres2 Rbbp7 Rdh16 Retsat RGD1563521 Rmdn3 Rnf181 Rnf5 Rnls Rps11 Rps17 Rps3a Rrp7a RT1-Da Rufy1 S100a1 S100b Sar1b Sars1 Sat2 Sc5d Scn4a
Scnm1 Scoc Serpini2 Sert1 Slc17a5 Slc22a18 Slc22a2 Slc25a45 Slc49a4 Slc4a4 Slc6a18 Slc7a7 Smad5 Snx3 Sox18 Spats2 Spp2 Sptbn1 Src Srrm1 Stmp1 Stt3b Tacr1 Taldo1 Tff3
Thnsl2 Tln2 Tmcc2 Tmem176a Tmem205 Tmem256 Tmem50b Tmt1a Tnf Tpt1 Trappc1 Trappc6a Tsc22d4 Tubb4b Tyrobp Ubr4 Ugdh UGT1A6 Usp2 Usp5 Uxt Vamp2 Vps25 Vps51 Wbp2
Wdfy1 Wdr83os Xylb Ypel3 Ywhah Zbtb7a

Down-regulated or lower (318):
C10h5orf15 Pdcd6 Dhtkd1 Rps8 Nme2 Use1 Nfe2l2 Ankib1 Ctsh Depp1 Cwc27 Ctla2a Egf Rnaset2 Esd Itgb1 Lactb2 Slc3a2 Rnps1 Hspa4 Lsm14a Cbfb Adss2 Ptcd3 Ankrd13c
Taf11 Dcxr Clns1a Stard7 Atp5po Rack1 Cstb Apoo Osgin1 Rnasek Prr13 Selenop Mtmr6 Lamp2 Rps15 Cltc Fth1 Wsb2 G6pc1 Herpud1 Anxa1 Decr1 Snw1 Camk2n1 Atp6v0e2
Rpl39 L3hypdh Hsbp1 Nudt4 Mme Abhd17c LOC103690178 Cotl1 Atp6ap2 Selenof Rheb Wls Auh Cltrn Bkgd Txn1 Fn3k Canx Zfp36l1 S100a16 Nedd4l Arl6ip5 Ucp1 Prelid1 Aldh6a1
Ugp2 Snrpel1 Aadat Slc3a1 Rab29 Bpgm Plau Ranbp1 Cs Gclm Tgm2 Sdf4 B3GNT1 Acadl Immt Chmp5 Prpf6 Lhpp Stmn1 Lrp2 Uck1 Tgoln2 Rpsa Anpep Slc7a12
Pccb Ces1c Ehd1 Ubl3 Son Ostf1 Acp5 Chchd3 Plekhb2 Map4k3 Ldha Cox7b Brox Emc10 Umod Cyp4a8 Cept1 Tm9sf2 Srrm2 Slc44a4 Dstn Calm2 Bmal1 Pdcd2 Arl2bp
Tfrc Plod2 Urod Rbp1 Micos10 Pnp Sypl1 Ndufb10 Dhrs1 Clta Ctsd Exosc5 Snx2 Ndufb11 Dpp4 Rnf10 Tagln Galnt11 Asrgl1 Pgam1 Rpl6 Ppp2cb Ibsp Rps19 Washc3
Ndufv2 Spp1 Pdrg1 Nudt7 Mif Atp6v1a Eci3 Upb1 Dab2ip Gdi2 Fahd2a Acaa2 Gstp1 Diaph1 Gbe1 Slc22a12 Hmgb1 Bckdhb Ndufa5 Swi5 Uba2 Rps6 Hnrnpf Cox14 Ca2
Rpl10a Galm Apcs Atp5pb Churc1 Rpl10 Mccc1 Nek7 Atp5mc2 Fxyd2 Ndrg1 Npm1 Acy1 Stx7 Vdac3 Dio1 Sdcbp Bri3 Nrep Etnk1 Mrfap1 LOC690109 Arhgap8 Cops2 Tmed2
Btbd1 Defb1 Lypla2 Slc38a2 Ammecr1l Pgrmc1 Erlin1 Cyp2e1 Sod2 Bpnt1 Psat1 Mpc1 Zfx Tmem183a Rab11a Pdcd6ip Nr0b2 Dnpep Psma5 Pdia3 Lrpap1 Cryab Comt Hnrnpm Gstt3
Timm17a Tceal9 Plpbp Sec31a Eif3h Msrb1 Echs1 Tmem167b Pllp Uqcrh Kank1 Ninj1 Snrnp27 Tagln2 Cycs Clpx Ezr Cd63 Hnmt Acads Msh2 Tcp1 Rpl23 Rbbp6 Rpl12
Nnt Crot Nr1h2 Pcca Sorbs1 Pacc1 Rps20 Plpp5 Haao Zfand6 Ak3 HIAT1 Gpx3 Akr1b1 Sptlc1 Sparc Rbm39 Cr1l Ccn2 Eif5 Arl1 Faap24 Cdh1 Prodh2 Pah
Igfbp5 Tmed7 Pnrc1 Rab17 Tbc1d14 Akr1a1 Mrpl41 Pgk1 Sostdc1 Gspt1 Ybx3 Rhoa Rida Fos Pon2 Myh9 Irf2bpl Fmo3 Arl8b Wdr13 Atp5mc1 Psmd6 Sephs2 Ldhal1 Lamp1
Aspa Copz1 Gars1 Atp6v1f Ppp1r18 Gabarap C17h6orf62-ps1 Acss2 Snx6 Klk1b3 Fbxl5 Pttg1ip Itm2c Ppfibp1 Hspe1 Ankrd10 Dlat Pdpk1
